Berbamine (dihydrochloride)_LoVo
Homo sapiens, Harmonizome dataset Tahoe Therapeutics Tahoe 100M Perturbation Atlas

Berbamine (dihydrochloride) perturbation in LoVo cell line (Tahoe Therapeutics)

Set type: drug perturbation
Association: gene-drug perturbation associations by differential expression of gene following drug perturbation
Measurement: gene expression by RNA-seq

Increased expression (100):
- FAT1 (FAT atypical cadherin 1)
- EPS8 (EGFR pathway substrate 8, signaling adaptor)
- MDM2 (MDM2 proto-oncogene)
- SLCO1B3 (solute carrier organic anion transporter family member 1B3)
- GFPT1 (glutamine--fructose-6-phosphate transaminase 1)
- PCDHB16 (protocadherin beta 16)
- PKP2 (plakophilin 2)
- RPS12 (ribosomal protein S12)
- RPS2 (ribosomal protein S2)
- PABPC1 (poly(A) binding protein cytoplasmic 1)
- PRELID2 (PRELI domain containing 2)
- RFX3 (regulatory factor X3)
- EIF1 (eukaryotic translation initiation factor 1)
- RPLP0 (ribosomal protein lateral stalk subunit P0)
- HSPA5 (heat shock protein family A (Hsp70) member 5)
- GARS1 (glycyl-tRNA synthetase 1)
- MLEC (malectin)
- HMGCS1 (3-hydroxy-3-methylglutaryl-CoA synthase 1)
- FOXO1 (forkhead box O1)
- TXNRD1 (thioredoxin reductase 1)
- CYP51A1 (cytochrome P450 family 51 subfamily A member 1)
- ARHGAP29 (Rho GTPase activating protein 29)
- TOP2A (DNA topoisomerase II alpha)
- MKI67 (marker of proliferation Ki-67)
- PTPN13 (protein tyrosine phosphatase non-receptor type 13)
- CCPG1 (cell cycle progression 1)
- GDF15 (growth differentiation factor 15)
- RPL12 (ribosomal protein L12)
- TMF1 (TATA element modulatory factor 1)
- SLC7A11 (solute carrier family 7 member 11)
- SHROOM3 (shroom family member 3)
- ANXA2 (annexin A2)
- RPL7 (ribosomal protein L7)
- PPFIBP1 (PPFIB scaffold protein 1)
- RACK1 (receptor for activated C kinase 1)
- RPL13A (ribosomal protein L13a)
- RPL17-C18orf32 (RPL17-C18orf32 readthrough)
- MON2 (MON2 regulator of endosome-to-Golgi trafficking)
- TRIM2 (tripartite motif containing 2)
- DSCAM (DS cell adhesion molecule)
- PTEN (phosphatase and tensin homolog)
- PHF3 (PHD finger protein 3)
- RPL21 (ribosomal protein L21)
- MYOF (myoferlin)
- TNFRSF10B (TNF receptor superfamily member 10b)
- FBXO32 (F-box protein 32)
- MINDY2 (MINDY lysine 48 deubiquitinase 2)
- SLC25A6 (solute carrier family 25 member 6)
- SMC4 (structural maintenance of chromosomes 4)
- TAX1BP1 (Tax1 binding protein 1)
- UGT1A6 (UDP glucuronosyltransferase family 1 member A6)
- SERPINE2 (serpin family E member 2)
- CDK19 (cyclin dependent kinase 19)
- RPS7 (ribosomal protein S7)
- HMGB2 (high mobility group box 2)
- CENPF (centromere protein F)
- GOLGA4 (golgin A4)
- EREG (epiregulin)
- KIF16B (kinesin family member 16B)
- BTBD9 (BTB domain containing 9)
- INSIG1 (insulin induced gene 1)
- CANX (calnexin)
- EEF1A1 (eukaryotic translation elongation factor 1 alpha 1)
- PTPRG (protein tyrosine phosphatase receptor type G)
- EIF2S2 (eukaryotic translation initiation factor 2 subunit beta)
- RPS27L (ribosomal protein S27 like)
- PCBP2 (poly(rC) binding protein 2)
- SEC24D (SEC24 homolog D, COPII component)
- SPTBN1 (spectrin beta, non-erythrocytic 1)
- STARD4 (StAR related lipid transfer domain containing 4)
- ATXN1 (ataxin 1)
- ABHD17C (abhydrolase domain containing 17C, depalmitoylase)
- RNF43 (ring finger protein 43)
- CLTC (clathrin heavy chain)
- EIF4H (eukaryotic translation initiation factor 4H)
- TRIM31 (tripartite motif containing 31)
- SF3B1 (splicing factor 3b subunit 1)
- PRAG1 (PEAK1 related, kinase-activating pseudokinase 1)
- HERC1 (HECT and RLD domain containing E3 ubiquitin protein ligase family member 1)
- TNFRSF21 (TNF receptor superfamily member 21)
- ACBD3 (acyl-CoA binding domain containing 3)
- CEMIP2 (cell migration inducing hyaluronidase 2)
- TMTC2 (transmembrane O-mannosyltransferase targeting cadherins 2)
- RARS1 (arginyl-tRNA synthetase 1)
- SLC38A1 (solute carrier family 38 member 1)
- TC2N (tandem C2 domains, nuclear)
- SLC25A3 (solute carrier family 25 member 3)
- HSP90B1 (heat shock protein 90 beta family member 1)
- ARL6IP1 (ARL6 interacting reticulophagy regulator 1)
- NUCKS1 (nuclear casein kinase and cyclin dependent kinase substrate 1)
- MYO6 (myosin VI)
- HMGCR (3-hydroxy-3-methylglutaryl-CoA reductase)
- GPHN (gephyrin)
- SCD (stearoyl-CoA desaturase)
- DDB2 (damage specific DNA binding protein 2)
- ANK3 (ankyrin 3)
- AKAP9 (A-kinase anchoring protein 9)
- HM13 (histocompatibility minor 13)
- GOLM2 (golgi membrane protein 2)
- ITPR2 (inositol 1,4,5-trisphosphate receptor type 2)

Decreased expression (100):
CD55, RPLP1, TPT1, EZR, TMSB10, IL1RAPL1, HSP90AA1, LDHA, RPS21, HLA-B, IFI6, CEACAM5, HSP90AB1, PTMA, RPS13, RPL35A, FRMD5, KRT18, DIAPH1, UBE2H, LRRFIP1, RPLP2, THSD4, IFI27, IMMP2L,
DSPP, DSG3, RPL38, MSI2, PERP, RBM25, SVIL, EIF2AK2, RPS6, FBXO11, KRT8, CUX1, RPS6KA5, DNAJA1, LMO7, POTEF, SPINK13, ANXA11, RIMKLB, RPL31, RPL36, RPL34, PELI1, DDX60L, RPS23,
ISG15, RALA, RPL8, EIF5B, PARP14, ESYT2, SERBP1, AKAP13, SERPINB5, MCU, GAPDH, TPM1, PDE4D, MYH14, HNRNPU, B4GALNT3, SERPINB1, RPS14, PTBP3, RPL36A, S100A11, CTNNA1, TPM4, RNF213, HNRNPH1,
SLMAP, RPL28, ERC2, TMCC1, ACTN4, RPL32, LAMA4, PSD3, TJP1, NPSR1, MPRIP, MYO5B, MX1, RPS8, PITPNC1, HERC6, S100A6, RABGAP1L, DDX56, FOXO3, ZCCHC7, FMNL2, RPL37A, SP100, ST14
